Set: K562 SL-327 100NM 24H
Species: Homo sapiens
Database: Enrichr library Sciplex Drug Perturbation Signatures 2025
Set type: genes differentially expressed after treatment with a drug or compound
Resource: https://jaspar.elixir.no/

Up-regulated or higher (498):
ABCC1, ABCC5, ABCE1, ABL1, ACAP3, ACD, ACIN1, ACSL3, ACTR2, ACTR3C, ADAMTS14, ADAMTSL4, ADGRB3, ADIPOR2, AFG1L, AGAP1, AGFG1, AGK, AGO3, AGTPBP1, AHI1, AK1, AKAP13, AKIRIN1, AMBRA1,
ANK1, ANKRD11, ANKRD12, ANKRD13C, ANKRD17, ANKS6, ANXA11, ARFGEF1, ARHGAP11B, ARHGAP15, ARHGAP35, ARHGEF2, ARHGEF6, ARID1B, ARID3A, ARID4B, ARL15, ARL6IP6, ARPP19, ASAP2, ASCC3, ASH1L, ASXL1, ATAD2, ATAD2B,
ATAD5, ATG12, ATG7, ATM, ATP13A3, ATP1B3, ATRN, ATXN7, ATXN7L1, AUH, BABAM2, BAZ2B, BMP2K, BRIP1, BRWD1, BTNL9, CA12, CA8, CAMKMT, CAMSAP2, CAPRIN1, CAPZB, CBL, CBR4, CCDC142,
CCDC88A, CCDC91, CCNL2, CCNY, CCSAP, CD2AP, CDC27, CDC42BPA, CDC42SE2, CDC7, CENPK, CEP85, CEP89, CFH, CHD1, CHD9, CHFR, CHKA, CLCN3, CLHC1, CLYBL, CMC2, CMC4, CNOT4, CNST,
COMMD10, COMT, COP1, COPB1, CPED1, CPPED1, CREBBP, CRTC1, CTBP2, CTDSPL2, CTNNB1, CTSB, CTSD, CUX1, CYFIP1, CYP20A1, DDHD2, DDI2, DDX10, DECR1, DENND4C, DHX9, DNAH14, DNAJC1, DNASE1,
DNM1L, DNPEP, DOCK9, DST, E2F3, EARS2, ECT2, EIF3E, EIF4G1, EIF4G3, EIF5B, ELF2, ELL2, EML2, EP300, EPS15L1, ERC1, ERH, ERI1, EXO1, EXOC6, EZR, FAF1, FAM135A, FAM13A,
FAM193A, FAM222B, FBXO17, FHIT, FKBP5, FLNB, FLNC, FNBP1, FNBP4, FOSL1, FRMD8, GABPB2, GABRG3, GALE, GALNT2, GATAD2B, GEN1, GIGYF2, GMCL1, GMDS, GNGT1, GNS, GOLM2, GPBP1L1, GPC6,
GRB10, GSE1, GTF2E2, GTF3C1, H2BC15, H2BC5, HBG1, HBG2, HBZ, HDAC9, HIP1, HIVEP1, HNRNPL, HP1BP3, HS2ST1, HSD17B11, HUWE1, IFRD1, IGF2BP2, IGF2BP3, IL23R, ILF3, IMMP2L, INTS7, INVS,
ISYNA1, ITPR1, ITSN1, IWS1, JMJD1C, JRK, KCNQ5, KCTD20, KDM2A, KDM4B, KDM5B, KIAA1328, KIF13A, KLHL20, KMT2E, KNL1, KPNB1, KRT8, LARS2, LBR, LEMD3, LIMA1, LMNB2, LOC102724594, LRBA,
LRRFIP2, LYST, MAD1L1, MAML2, MAP2K5, MAP3K20, MAP3K4, MAP4, MAP7, MAPK6, MBD5, MBTD1, MCPH1, MCU, MED13L, MEIOB, MINDY3, MINK1, MIPOL1, MKI67, MLXIP, MORF4L1, MRPL42, MTDH, MTG2,
MTHFD1L, MTREX, MYO16, MYO1F, MYO9A, MZF1, N4BP2L2, NAA25, NACC1, NBPF12, NCAPG, NCAPG2, NCBP1, NCBP3, NCOR2, NDUFC2, NEB, NEBL, NEMF, NFAT5, NFATC2, NFATC2IP, NFATC3, NFIA, NIBAN2,
NIPAL3, NPEPPS, NR2C2, NR6A1, NRAS, NSMCE2, NUSAP1, P4HA1, PARP1, PAXIP1, PCBP2, PCED1B, PCMT1, PDCL2, PDE11A, PDE3B, PDE4D, PDE8A, PDIA6, PDPK1, PDSS1, PFDN2, PFDN5, PHACTR4, PHF21A,
PHIP, PHTF2, PI4KA, PIBF1, PIF1, PIGU, PIP4K2A, PKIB, PKM, PKN3, PMEPA1, POLE, POLN, POLR3A, PPARA, PPFIA1, PPM1E, PPP1R12B, PPP1R14B, PPP2CB, PPP2R5E, PPP4R1, PPP6C, PPP6R3, PRAME,
PRKAA1, PRKAR2A, PRKCA, PRKD2, PRKX, PRRC2B, PSMA1, PSMB7, PSMD13, PSMD4, PTDSS1, PTGES3, PTPN7, PTPRA, PTPRJ, PUM1, R3HDM1, RAB1A, RAB3GAP1, RAB3GAP2, RAB8B, RABGAP1L, RALA, RALGAPB, RANBP9,
RANGAP1, RBM14-RBM4, RBM28, RBM33, RESF1, RHEB, RILPL1, RNF115, RNF213, RNF216, RNF24, RORA, RPL19, RPL3, RPRD2, RPS23, RSRP1, SBF2, SBNO1, SCFD1, SCMH1, SCN9A, SELENOF, SEPTIN7, SERGEF,
SESN1, SIK3, SIRT7, SKIC3, SLC11A2, SLC12A2, SLC17A5, SLC25A36, SLC2A13, SLC35F2, SLC38A2, SLC5A3, SLMAP, SLTM, SNAP23, SND1, SNX6, SNX9, SOAT1, SPATS2, SPPL3, SRGAP2C, SRSF11, SSBP1, SSBP2,
ST3GAL4, ST8SIA6, STAM, STAU1, STX8, STXBP3, SUPT3H, SUPT6H, SYMPK, TAF15, TANGO6, TBC1D5, TBCA, TBK1, TBL1XR1, TCAIM, TEAD1, TECR, TENT4B, TET1, TFPI, TGFB1, THRAP3, TIPARP, TMEM131,
TMEM156, TMEM165, TMEM168, TMEM44, TMPO, TNPO3, TOGARAM1, TOPBP1, TRAF3, TRAP1, TRAPPC6B, TRIM33, TRIP11, TRIP12, TRPS1, TTC27, TTC28, TXNDC12, UBAP1, UBB, UBE2G1, UBE2L3, UBE3C, UBE3D, UBE4B,
UBR2, UBR3, UGGT2, UHMK1, UHRF2, UIMC1, UNC13D, UPF1, USP33, USP34, USP37, USP48, VAPA, VAPB, VPS13C, VPS45, WAC, WAPL, WASF2, WASL, WDR59, WDR82, WIPF1, WRN, XIAP,
XPO6, XPO7, XPR1, YY1AP1, ZBTB35, ZBTB7A, ZDHHC14, ZDHHC17, ZFAND6, ZFR, ZFYVE16, ZMIZ1, ZMYM2, ZMYM4, ZMYND8, ZNF124, ZNF143, ZNF586, ZNF592, ZNF609, ZNF652, ZNF655, ZNF804B

Down-regulated or lower (499):
ATP5F1C, EIF2AK3, TSEN2, LDLR, SCAP, VMP1, OGA, AHDC1, GPCPD1, CHCHD3, NUDC, EIF3J, PPARGC1B, FANCM, RPTOR, PIK3C2A, YWHAB, WDR20, KSR1, ADGRV1, MAP3K5, POLR2A, TPI1, CD44, MECR,
MSI2, UXT, LRIF1, HM13, EPS15, WNK1, HNRNPR, TMEM50B, NDUFV1, PEAK1, ACACA, POLE2, RPL6, KMT2A, PLEKHB2, ESRRB, HSPA9, ICA1, NFE2L1, MEF2C, TMEM181, CCDC57, VCL, GPATCH4, CRKL,
G3BP1, EPM2AIP1, DSG2, SDF4, PRC1, TCF12, DNAJC10, SAR1B, ENO1, SMURF1, KTN1, EXOC4, EIF3A, RAB11FIP1, PIP5K1B, AKAP9, ZNF24, POLA1, NEDD4L, RBM6, ASH2L, TNFRSF10A, DLGAP3, ZNF518A, ZFX,
PAN3, MRPS25, SCLT1, LARP4B, HSP90AB1, ARB2A, CEP128, UGDH, BDP1, SCAF11, CLPTM1, LARS1, HMBOX1, CEP170, YTHDF2, BRD4, RPS3, CERT1, TIMP1, RPS8, DKC1, TIAM2, ANTXR2, SCFD2, EPAS1,
SSR3, GINM1, RIPOR3, CR1L, ECE1, NLRP1, ST3GAL3, ASAP1, PDLIM5, MTERF1, P4HB, GPHRA, BCL2L2-PABPN1, SLC25A1, NFX1, CEP350, SSBP3, TRIM24, RPL15, SNX2, ENKUR, DDX27, CEP290, AHCTF1, CNOT2,
TCF7L2, DLK1, RPAP2, DLG5, HMMR, VTA1, STIM1, CHST11, RPL23, TPM4, SAMD4A, PARN, BST2, TOP2A, ZFPM2, DTNBP1, SOX5, FARS2, ACTG1, TCP1, SPG11, RTN3, GART, NIPSNAP1, WDR12,
ZBTB20, TRRAP, YWHAE, STXBP5, PRKRIP1, CALU, MTCH2, LIMK2, NCAM2, NUP153, NBAS, PLOD1, IDE, DFFA, NUP188, ERO1B, RPL7L1, ZNF207, SLC35D4, RNASE3, ARF1, TLK1, EIF3H, VARS1, C2CD2,
RPS12, FBXL20, PPP4R3A, TMCO1, SIK2, PDIA4, SERF2, PRKCSH, NCOA3, SLC71A2, KLHL8, XPC, GAPDH, DDX56, TAOK1, POMP, FXYD5, MLEC, NAP1L1, TEX2, MARCHF7, CTNNA1, PICALM, SLC25A37, MAPK1,
RICTOR, GALNT1, LRRC8B, RPS10, XKR3, BTBD7, NCOA4, TUBB, DIAPH1, ESYT2, RHD, MACC1, PSMD2, SLC7A11, PWWP2A, FKBP8, ILRUN, RABEPK, PPP6R2, MFGE8, GSTCD, PGK1, DDX46, THADA, DHX15,
PPM1F, UBE2V2, SEPTIN6, MICAL3, CTSL, INSIG1, TFDP2, EML4, HSP90B1, PIK3CB, ST6GAL1, DNAJC7, SRPK2, VPS13B, NUFIP2, TADA3, STRIP2, MEIS2, SETD2, AFF1, RSF1, OXCT1, PPP2R5C, BAZ1A, DIP2B,
OSBPL9, ERBIN, RPL31, KHSRP, TMEM209, PLCL1, TEX10, KHDRBS1, NCOR1, EEF2, PCSK6, CRPPA, ATL3, PRDX5, USP32, CALN1, ERP44, CHML, EIF4G2, RPL30, TFR2, UBXN4, UBE2E1, CYB5R4, PSMD14,
NCOA2, IPO7, WDR70, PAAF1, AARS1, GNB1, MRTFA, MECP2, RERE, CCM2, WSB1, SLC25A5, MRRF, ZFAND3, CALR, JAK1, ARL5A, HMGN1, PABPC1, EIF3I, PITPNA, NQO2, BSG, IP6K1, DENND1A,
FTH1, TTC7B, DLG1, NOL4L, COASY, ATRAID, BRAF, USP25, OXR1, VCF1, RUNX1, ENOSF1, HEATR1, TRIM4, GCLM, PRKAR1B, HMGA1, MUSK, TOP1, EIF4B, ELP4, HSPA5, USP15, TRAM1, BLTP2,
TTC3, EPN2, ITCH, PSME4, ANP32B, TBL1X, LLGL2, SPAG9, FDPS, BAZ2A, KPNA1, DBF4B, NLK, QKI, ADAT2, DNAJC2, PA2G4, SLC25A17, GFOD1, FAM114A1, RTN4, CNNM2, MSMO1, ELOF1, ARFIP1,
FLNA, PHYKPL, DNMT1, MCM6, SETDB1, CAPN1, RB1CC1, MINDY2, AKR1C1, TAGLN2, KIF11, MYL6, BZW2, UBR5, JARID2, HSP90AA1, ADAMTS3, ABCF1, PARK7, PAIP2, SCD, BLTP3B, ALMS1, UBA2, DCHS2,
NCKAP1, PPIB, CLASP2, RAD51B, CTPS1, EGFL7, TENM1, SLC20A2, EMC3, BLTP1, VPS35, UBE2B, NEK1, LSM12, UBN2, PFKP, ITFG1, CDK17, DNM2, GAK, NF1, IMMP1L, OSBPL8, EIF2S2, SNX14,
FBXL13, VPS13D, VAC14, RBBP4, NIBAN1, SF3A3, RPL27A, VPS26A, SEC24D, RAPGEF1, PLEKHA5, ATF7IP2, PRKCB, FYCO1, GLYR1, PUM3, GORASP2, AGPAT5, BRCC3, HNRNPU, ERI3, MIB1, KMT5B, ABHD2, COTL1,
SH3GL3, TMEM41A, CUL4B, IQGAP2, RPS5, ESRRA, UBA52, SET, MYO1D, LRRC4B, SLC39A11, HNRNPA3, PPM1H, WWOX, ADCY8, DYNC1H1, ACAD10, NPAT, REV3L, SEPTIN9, RLF, TGOLN2, APBA2, FDFT1, GALNT11,
SPIDR, RPS2, TPST2, CLIC1, AP3B1, SPRED1, STAG2, LRP12, MAP4K4, MPZL1, NCOA1, GATAD2A, H3-3B, UBN1, TFCP2, RSRC1, LMAN1, TMEM117, NUP93, RBM3, MBOAT7, PPP2R5A, ATP2A2, PDIA3, PPIG,
METTL16, SLC38A1, IQCB1, SYNGR2, STXBP1, ARHGAP21, BCOR, RNGTT, NMU, ANAPC5, LMO2, MAPK8, PPP1CA, SLC6A4, EXT1, HECTD1, CIAO2A, P2RX1, VGLL4, INTS2, IGF2BP1, RSL24D1, RPL28, AHNAK
